BB-41-XE67_1uM
Homo sapiens, Harmonizome dataset NIBR DRUG-seq U2OS MoA Box Gene Expression Profiles

Dose=1uM, (3R)-3-[6-(2-fluoro-4-methylphenyl)pyridazin-3-yl]oxy-1-azabicyclo[2.2.2]octane, Nicotinic alpha7 Agonists targeting CHRNA7 (Novartis, 50914969)

Link: https://pubchem.ncbi.nlm.nih.gov/compound/50914969
Set type: drug perturbation
Association: gene-drug perturbation associations by differential expression of gene following drug perturbation
Measurement: gene expression by RNA-seq

Increased expression (198):
MT2A, MT1E, SCNN1A, RNF181, MRPL52, GSTP1, BEX2, RPS18, TIMP1, DDTL, RPS15, ELOB, EIF3K, AIMP2, NDUFB4, RPL19, ZNF593, PSMB3, RPL36, CDC20, RBBP8NL, NDUFB11, TMA7, ATF4, MRPL13,
RPL8, PDLIM4, NDUFAF3, AUP1, RPL35, RPL4, BLVRB, ECI1, GCNA, MYL2, DAD1, TMEM258, COX5B, RPS16, SNRPD2, GMPR, NNMT, DPM3, RPL18, ZNRD2, IMPDH2, RPL37, CD63, COX4I1, TRAP1,
RPS10, FAU, MRPL58, FES, RPL7A, POLR2L, SAA2, RPL15, MT1H, NDUFB9, SERPINE1, CCNI, MRPL17, S100A9, POLR2I, MRPS21, GSTO1, MT1X, TMBIM6, HINT2, NME1, PFDN5, NDUFS7, LEPROTL1, NDUFS3,
PSMA7, TUBA3C, NDUFS8, VGF, MYL12B, RPS3, RSL24D1, SERF2, SSR4, GRHPR, CCT5, PSMA2, NANS, MAFF, UXT, TMEM147, PSME2, CEBPB, ATP5F1D, CHURC1-FNTB, UBA52, UQCC2, CHCHD2, MRPL36, CIAO2B,
PTTG1, PSMB4, UROD, SNAPC1, NT5C, CHMP2A, NDUFAB1, MRPL40, SNRPC, TMEM256, PER1, NDUFA3, POLR2G, COX5A, IER2, ATP5MC2, ETFB, TMEM205, MRPL21, NDUFA11, S100A6, ATP5IF1, TRMT112, DMKN, C19orf53,
ATP5MF, ATP5ME, PSMB7, RPL29, YIF1A, PSME1, RPL3, PNKD, NOP53, COX6A1, SYNGR2, SCAND1, UQCC3, CORO7-PAM16, PIH1D1, LBHD1, ETV4, NDUFA13, ZNHIT1, RPS2, CSNK2B, ID3, UBC, PPIH, LDHB,
EXOSC1, ATP5F1A, PSMG4, SPCS1, LGALS1, DALRD3, HSPB1, BOLA2B, CNIH4, PRDX5, TGM2, GADD45GIP1, WDR74, NDUFA6, TMSB10, EIF3H, RUVBL2, RPL26, CCDC51, WDR54, RPS26, ATP6V0B, TSTD1, RPL27, RPP21,
FBL, ISG15, AGTRAP, RPL30, UQCR10, NHP2, ATP5PO, NOL7, ORMDL2, DCXR, MRPS34, EXOSC5, SLC25A39, SYP, RPLP0, EIF3L, EDF1, EMD, EIF6, RPUSD3, CREB3L4, COPE, C11orf24

Decreased expression (98):
CPA4, SMIM29, SERPINH1, SCD, CXCL14, MAGED1, LRPAP1, ERG28, PDLIM1, PDXK, FDFT1, CALR, ABLIM1, GLS2, PRDX1, SMARCB1, LMBR1, BMP4, TMSB4X, HMGCS1, EDN2, RRM2, HAPLN1, EPHB3, MARCKSL1,
FSTL1, HNRNPD, VCP, METRNL, SDF2L1, MAB21L4, WNT11, POFUT1, ATP6AP1, IER3, HDAC5, FASN, HNRNPC, DHCR7, RNF138, SPARC, SRSF2, ADI1, RAB34, CNN3, DDX3X, TMEM97, HSPA5, AMIGO2, HSPA1A,
HNRNPDL, SNX18, WNT5B, GSTM4, TPM1, KRT75, GPRC5A, CALB2, TUBB, GPC1, ZXDB, ARL4C, MMP2, SVBP, ZSCAN2, CSE1L, COTL1, C1orf53, PCLO, YWHAQ, SH3BP5, VGLL4, RBM3, SLC38A2, LRRN1,
TIMP3, CAPRIN1, DDIT4, NES, C1orf198, JUND, MICA, PDPN, MESD, CHAC1, FRMD5, TNNT2, PPP1R12A, MYH9, RHOBTB3, DHCR24, YTHDF1, EIF4E2, MUSK, HIGD2A, SUMO2, PRR5L, GINS2
